Gene set: Rimonabant_NCI-H661
Species: Homo sapiens
Database: Harmonizome dataset Tahoe Therapeutics Tahoe 100M Perturbation Atlas
Description: Rimonabant perturbation in NCI-H661 cell line (Tahoe Therapeutics)
Set type: drug perturbation
Association: gene-drug perturbation associations by differential expression of gene following drug perturbation
Measurement: gene expression by RNA-seq

Increased expression (100):
HDAC9 ANK2 SAMD4A NHSL1 FNDC3B COL5A2 CDH6 UACA ROBO1 DSCAM PARD3B MED13L NFKBIA PHIP ITGAV JUN ANKRD33B DOCK5 RBM20 EEF2 SEMA3C PCDH18 POTEF PHF21A FAM171B
TRIO AKAP9 BRD2 HECTD4 SLC38A2 WNK1 ELOF1 SERTAD2 PLPP1 LRRC4C RICTOR NCOA2 HCN1 USP9X HERC4 ASAP1 TMBIM6 ROBO2 RASAL2 BMPR2 SEMA6A HIVEP2 NFIB SCN9A LRP12
GOLIM4 LAMA2 ZEB2 ZFP36L1 KDM6A EGFR LYST MIDEAS SLIT2 HSP90AA1 ZFP36 PPFIBP1 GPHN GIGYF2 NIPBL LARS1 GALNTL6 TOX KLF7 TPM3 KIF21A ADGRL3 MYH9 FKBP5 SNX3
UBAP2 GARRE1 GAPDH MARCKS PCCA SCFD1 CCNYL1 CMSS1 PDE8A TARS1 SREBF2 TMF1 ZC3H12B ROCK2 GAB2 KIF1B ZNF217 NIBAN1 LAMP2 TSC22D2 HSPA9 ID4 CITED2 PHC3 DDIT4

Decreased expression (100):
ERBB4 HSPA5 VIM TOP2A PTMA IMMP2L ARL6IP1 BACH2 DNAJC1 FOXP2 RAD21 ADGRL2 AP3B1 THBS1 PTK2 HMGA2 USP3 NAP1L1 ARID4B GPC3 RPS16 RBM39 RLF G2E3 CTNNA3
CENPE PABPC1 HNRNPU KHDRBS1 MRPS30 COL3A1 RAB7A RPL11 RPS27A CDH10 MATR3 CKAP5 HNRNPA2B1 KMT2C ZNF292 EIF3H GNB1 COL1A2 CELF1 BDP1 NUCKS1 CDKAL1 EMP1 MARCHF6 KPNB1
DMD GNAS SLC25A5 RPL37 SRPK2 PTP4A2 KIF5B DHX9 TPT1 SMYD3 CALR PROS1 ADGRV1 SEMA3A NR2F1 RPLP1 ZNF385D PSMA6 NPAS3 RPL30 PRPF40A RPL26 CSMD3 UBR5 NCAM2
ANKIB1 VCL HDAC2 FAF1 HNRNPK HMGB2 RALY TTK WDR43 CXADR APPBP2 RPL35A MEF2C BRAF HSPD1 COLGALT2 DCBLD2 CSE1L RFPL4B TMSB4X ABI2 YES1 NPR2 VAPA PAXBP1
